Organism: Mus musculus
Source: Enrichr library RNAseq Automatic GEO Signatures Mouse
Set type: genes differentially expressed between conditions of a GEO RNA-seq study

Up-regulated or higher (250):
1700067K01Rik 3110001I22RIK 4921509C19Rik 4921536K21Rik 4933427D14Rik 9130008F23Rik A630076J17Rik A930035D04Rik Aard Abca4 Abra AC152063.15 Aen Akap8 Amy1 Anks4b Aqp1 Arhgap9 Arhgef37 Banp BC030499 BC094916 BC107364 Bhlha15 Bpifb1
Caap1 Calml4 Capn6 Cavin2 Ccdc169 Ccdc73 Ccdc7a Cd200r4 Cd46 Cela1 Cer1 Cgnl1 Chst5 Cimip5 Cip2a Cmc4 Col11a1 Col24a1 Col5a1 Col5a3 Col6a4 Col8a1 Cox7c Cracr2a Cxcl5
Dact2 Ddx23 Deup1 Dhrs9 Dimt1 Dnajc21 Dok3 Dusp1 Dusp14 Eed Egr2 Eif2s3y Erg Etv4 F5 Fam47e Fanci Fbl-ps2 Fbxw21 Fos Fubp1 Fubp3 Fut4 G530012D18Rik Gadl1
Galnt2 Glyat Gm10295 Gm11196 Gm11490 Gm11955 Gm12097 Gm12397 Gm12586 Gm13038 Gm13117 Gm13323 Gm13349 Gm13360 Gm13407 Gm14569 Gm14613 Gm14659 Gm14740 Gm14917 Gm15000 Gm15429 Gm15737 Gm15820 Gm15901
GM17571 Gm17807 Gm18360 Gm19210 GM20390 GM20677 Gm21451 Gm21778 GM21798 Gm21985 GM26727 Gm26866 Gm28551 Gm2897 Gm29273 Gm38393 Gm44063 Gm45147 Gm4742 Gm4849 Gm5108 Gm5389 Gm5464 Gm5778 Gm6158
Gm6741 Gm7664 Gm8176 Gm8367 Gm9442 Gpr141b Gsdma2 H2ac7 H4c18 H6pd Hcrtr2 Hkdc1 Hmx2 Hnrnpa2b1 Hnrnph1 Hsbp1l1 Hsd17b13 Htr3b Il17ra Itga8 Jmjd7 Junb Kcnj13 Kdm1b Kl
Klre1 Krt35 Lepr Lhx5 Ly6g6c Lysmd3 Lyzl4 Mab21l2 Mb Mesp2 Mfrp Mmachc Mpc1 Mppe1 Ms4a3 Mtrnr2l7 Mustn1 Myh3 Myh7b Naa11 Nat9 Ncf4 Nipsnap3b Nkx1-2 Arc
Nr1h5 Nr4a1 Nxpe5 Oca2 Olr1 Or10h1 Or10h5 Or11a6-ps1 Or13a25 Pacsin3 Pam16l Pax1 Pcdhb11 Pcdhb4 Pcp2 Perm1 Pip5kl1 Pla2g4b Plk3 Pnisr Polr3gl Potefam1 Prcd Prox2 Prr32
Prss55 Psg19 Ptges3-ps Ramac Rbbp8 Rell1 Rhox4g Rnf125 RP23-64O4.3 RP23-99L5.2 Rpl10-ps6 Rspo1 Rxfp1 Saa4 Sdf2l1 Sertad3 Sftpb Sh2d1a Siglecl2 Slc16a12 Slc17a9 Slc22a19 Slc22a30 Slc24a5 Slc38a8
Slc4a5 Slurp1 Sms-ps Snrnp70 Srgn Srsf5 Sult2a7 Tbc1d2 Tbx6 Tcf15 Tead2 Tgm3 Tmem154 Tmem236 Trip10 Tspan32 Ttc39a Ttr Txk Usp17lc Vmn1r-ps62 Zfp457 Zfp764l1 Zfp830 Zfp968

Down-regulated or lower (249):
2310061I04Rik, Ackr1, Actn1, Adamts18, Adra2a, Aldh9a1, Ano2, Anxa11, Apobec3, Ar, Arhgap36, Atn1, Atp1a3, Atp1b2, Atp2b4, AW551984, B3gnt5, Bbox1, BC005537, Bgn, Brd3, Brd4, Bsn, Cacng4, Calcr,
Ccdc146, Ccdc180, Ccdc40, Cdh4, Cdhr1, Cdr1, Celsr2, Cep112, Chst1, Cln6, Cmip, Cnbd2, Col1a1, Col1a2, Coro2b, Creb5, Ctrc, Cts8, Dcun1d4, Dgkk, Dio3, Dlg4, Dll1, Dlx2, Dlx5,
Dnah6, Doc2b, Dpysl5, Drc12, Dsc3, Duxbl1, Ecel1, Efhb, Ehd4, Eif1, Eif4a-ps4, Elp6, F9, Fads1, Fam163b, Fam222a, Fbxo7, Fcer1g, Fem1c, Fgd3, Fgf13, Fkbp1a, Foxk1, Frem3, Fstl4,
Gal3st3, Galr1, Gatad2b, Gfra1, Gli3, Glra1, Gm10221, Gm10288, Gm10327, Gm10443, Gm10600, Gm10601, GM11518, Gm11578, Gm12338, Gm12481, Gm12537, Gm12540, Gm13464, Gm14429, Gm14494, Gm14567, Gm14584, GM15440, Gm15459,
Gm15470, Gm15542, Gm15801, Gm17081, Gm18588, GM20388, Gm20689, GM20721, Gm2223, Gm2574, GM26602, Gm28036, Gm28042, Gm29667, Gm3005, Gm4202, Gm45062, Gm4609, Gm4691, Gm4724, Gm4735, Gm5138, Gm5805, Gm6055, Gm6063,
Gm6682, Gm6863, Gm7206, Gm7336, Gm8325, Gm8546, Gm8783, Gm8797, Gm9531, GM9812, Gnao1, Gpc4, Gpr101, Grik5, Heyl, Hydin, Igfbp5, Iho1, Insyn2b, Irs4, Kcnc3, Kcns2, Khsrp, Klf13, Kmt2d,
Lct, Lhx9, Lrp10, Lrrc17, Lrrc9, Lrrn2, Ly86, Magel2, Marcks, Mboat7, Mertk, Mgat4b, Mid1-ps1, Mmp11, Mrip-ps, mt-Atp8, mt-Co3, mt-Nd4, mt-Nd4l, mt-Nd5, mt-Nd6, Mt2, Mtmr9, Musk, Naip6,
Ncam1, Nectin1, Nek10, Nhsl1, Nlgn2, Nos1, Nova2, Nptxr, Npy2r, Nrxn2, Olig1, Pabpc1, Pabpc1l2b, Parm1, Pcbp2, Pcdh17, Pcdhga6, Peg10, Phlda1, Pnrc1, Pom121, Potefam3e, Mbp, Prob1, Prr36,
Rbms3, Rere, Rhog, RP24-160I20.1, RP24-84J11.1, Rpl31-ps9, Rps13-ps2, Rps3a2, Rpsa-ps10, Rpsa-ps9, S1pr5, Sez6, Sfxn3, Slc13a3, Slc24a1, Slc32a1, Slitrk6, Smap2, Spag17, Spc25, Spock1, Sv2c, Syn1, Syndig1l, Tcfl5,
Tdrkh, Timp2, Tmcc3, Tmem212, Tmem278, Tnfrsf1a, Trh, Trim62, Trp53inp2, Tubb4a, Ube2n-ps1, Ubqln2, Usp2, Usp22, Vamp2, Vdac3-ps1, Wasf1, Wipf3, Wt1, Ywhab, Zbbx, Zdhhc9, Zfp628, Zmiz1

Set: Characterizing Window Resveratrol Preconditioning GSE113298 1
Study: GSE113298
